Organism: Homo sapiens
Source: Enrichr library LINCS L1000 Chem Pert
Set type: genes differentially expressed after treatment with a drug or compound
Resource: https://clue.io/

Up-regulated or higher (74):
CIAO3, SYNRG, HLTF, TBC1D1, PGRMC1, FN1, TRAM2, IL17RC, LHCGR, ITGA2B, HEATR1, ATF4, NR0B2, RETREG2, ITSN1, PYY, RECK, ADRA2C, CHRNA3, DPF2, CLCN7, IFNA2, CSH1, TADA3, INVS,
OGT, DDX17, DRD1, KAZALD1, NR3C1, NABP1, DPM2, TRD, CMAS, ANKRD26, PPP1R26, FERMT2, DTNA, ATP2B2, CAPG, HAVCR1, ITCH, MAPKAPK2, ZXDC, TAF4B, PTK2B, ENDOU, KCNJ12, ATP2B3, DNAJC9,
SIRT3, LOC100508797, KCND3, HEMK1, CD59, DNAH3, EHD2, TGM3, CXCL2, OPLAH, EPS15, ASPH, KRT19P2, LEPR, PDE4DIP, RNF34, DLGAP2, ITPK1, CRLF3, CHD7, HLF, BLK, KDM4C, FGA

Down-regulated or lower (92):
- ASS1 (argininosuccinate synthase 1)
- CSGALNACT2 (chondroitin sulfate N-acetylgalactosaminyltransferase 2)
- ALDH1B1 (aldehyde dehydrogenase 1 family member B1)
- FPR3 (formyl peptide receptor 3)
- ZNF839 (zinc finger protein 839)
- CPNE6 (copine 6)
- ADCY9 (adenylate cyclase 9)
- ATP6V0E1 (ATPase H+ transporting V0 subunit e1)
- TFDP1 (transcription factor Dp-1)
- OSGIN1 (oxidative stress induced growth inhibitor 1)
- TCF20 (transcription factor 20)
- ITGBL1 (integrin subunit beta like 1)
- ARHGAP32 (Rho GTPase activating protein 32)
- ZYX (zyxin)
- ZNF84 (zinc finger protein 84)
- HAX1 (HCLS1 associated protein X-1)
- PMP22 (peripheral myelin protein 22)
- VPS28 (VPS28 subunit of ESCRT-I)
- NPRL2 (NPR2 like, GATOR1 complex subunit)
- BRD4 (bromodomain containing 4)
- UBR5 (ubiquitin protein ligase E3 component n-recognin 5)
- ACOX3 (acyl-CoA oxidase 3, pristanoyl)
- DNAJC8 (DnaJ heat shock protein family (Hsp40) member C8)
- IL1B (interleukin 1 beta)
- CPT2 (carnitine palmitoyltransferase 2)
- SPOCK3 (SPARC (osteonectin), cwcv and kazal like domains proteoglycan 3)
- CKS2 (CDC28 protein kinase regulatory subunit 2)
- EDNRB (endothelin receptor type B)
- ARHGAP15 (Rho GTPase activating protein 15)
- COG7 (component of oligomeric golgi complex 7)
- ALPK3 (alpha kinase 3)
- EEF1E1 (eukaryotic translation elongation factor 1 epsilon 1)
- APPBP2 (amyloid beta precursor protein binding protein 2)
- CSNK1A1 (casein kinase 1 alpha 1)
- ADO (2-aminoethanethiol dioxygenase)
- COL4A3 (collagen type IV alpha 3 chain)
- CEP164 (centrosomal protein 164)
- CLEC7A (C-type lectin domain containing 7A)
- ARHGAP33 (Rho GTPase activating protein 33)
- BEX4 (brain expressed X-linked 4)
- ZSCAN16 (zinc finger and SCAN domain containing 16)
- CCDC15 (coiled-coil domain containing 15)
- CLPTM1 (CLPTM1 regulator of GABA type A receptor forward trafficking)
- NR1I2 (nuclear receptor subfamily 1 group I member 2)
- ZNRF4 (zinc and ring finger 4)
- CYP1B1 (cytochrome P450 family 1 subfamily B member 1)
- RPA1 (replication protein A1)
- BET1 (Bet1 golgi vesicular membrane trafficking protein)
- PCM1 (pericentriolar material 1)
- CAMSAP2 (calmodulin regulated spectrin associated protein family member 2)
- ZZEF1 (zinc finger ZZ-type and EF-hand domain containing 1)
- SLC35A1 (solute carrier family 35 member A1)
- BMP15 (bone morphogenetic protein 15)
- EPS8 (EGFR pathway substrate 8, signaling adaptor)
- YWHAQ (tyrosine 3-monooxygenase/tryptophan 5-monooxygenase activation protein theta)
- BTF3P11 (basic transcription factor 3 pseudogene 11)
- CENPQ (centromere protein Q)
- HFE (homeostatic iron regulator)
- TRIB1 (tribbles pseudokinase 1)
- CALM1 (calmodulin 1)
- CLPP (caseinolytic mitochondrial matrix peptidase proteolytic subunit)
- ARID4A (AT-rich interaction domain 4A)
- CASP3 (caspase 3)
- LHX1 (LIM homeobox 1)
- ALDH3A2 (aldehyde dehydrogenase 3 family member A2)
- FSHB (follicle stimulating hormone subunit beta)
- ZNHIT1 (zinc finger HIT-type containing 1)
- ARFGEF1 (ARF guanine nucleotide exchange factor 1)
- HBB (hemoglobin subunit beta)
- DNAI1 (dynein axonemal intermediate chain 1)
- ADAM28 (ADAM metallopeptidase domain 28)
- FOXO4 (forkhead box O4)
- ZSCAN12 (zinc finger and SCAN domain containing 12)
- EGR4 (early growth response 4)
- GPATCH3 (G-patch domain containing 3)
- CEP135 (centrosomal protein 135)
- EIF5A (eukaryotic translation initiation factor 5A)
- ZRSR2 (zinc finger CCCH-type, RNA binding motif and serine/arginine rich 2)
- ZNF93 (zinc finger protein 93)
- ZP2 (zona pellucida glycoprotein 2)
- FBXO9 (F-box protein 9)
- WASHC4 (WASH complex subunit 4)
- FFAR2 (free fatty acid receptor 2)
- EPB41L1 (erythrocyte membrane protein band 4.1 like 1)
- HDGFL3 (HDGF like 3)
- POLR1HASP (POLR1H antisense, pseudogene)
- ZNHIT2 (zinc finger HIT-type containing 2)
- ZPBP (zona pellucida binding protein)
- CHRD (chordin)
- FAM13A (family with sequence similarity 13 member A)
- NPBWR2 (neuropeptides B and W receptor 2)
- ALG12 (ALG12 alpha-1,6-mannosyltransferase)

Gene set: CPC008 A549 6H-ncgc00182357-01-10.0
